CPC001 HA1E 24H-mpmq hydrochloride-10.0
Homo sapiens, Enrichr library LINCS L1000 Chem Pert

Set type: genes differentially expressed after treatment with a drug or compound
Resource: https://clue.io/

Up-regulated or higher (71):
- ACAT2 (acetyl-CoA acetyltransferase 2)
- ACOX1 (acyl-CoA oxidase 1)
- AK2 (adenylate kinase 2)
- AKAP9 (A-kinase anchoring protein 9)
- APMAP (adipocyte plasma membrane associated protein)
- APOE (apolipoprotein E)
- APOOL (apolipoprotein O like)
- ARL4A (ARF like GTPase 4A)
- ATG12 (autophagy related 12)
- ATG4A (autophagy related 4A cysteine peptidase)
- ATP6V0A1 (ATPase H+ transporting V0 subunit a1)
- ATXN1 (ataxin 1)
- ATXN10 (ataxin 10)
- ATXN2L (ataxin 2 like)
- BAP1 (BRCA1 associated deubiquitinase 1)
- CBLL1 (Cbl proto-oncogene like 1)
- CCDC25 (coiled-coil domain containing 25)
- CDC14B (cell division cycle 14B)
- CEP104 (centrosomal protein 104)
- CEP135 (centrosomal protein 135)
- CETN3 (centrin 3)
- CLN5 (CLN5 lysosomal BMP synthase)
- CPSF7 (cleavage and polyadenylation specific factor 7)
- CUL9 (cullin 9)
- CYB5B (cytochrome b5 type B)
- DGCR6L (DiGeorge syndrome critical region gene 6 like)
- DPT (dermatopontin)
- EFCAB11 (EF-hand calcium binding domain 11)
- EIF1AX (eukaryotic translation initiation factor 1A X-linked)
- ELAVL2 (ELAV like RNA binding protein 2)
- ENPP1 (ectonucleotide pyrophosphatase/phosphodiesterase 1)
- EPAS1 (endothelial PAS domain protein 1)
- FOXI1 (forkhead box I1)
- GFPT1 (glutamine--fructose-6-phosphate transaminase 1)
- GGT1 (gamma-glutamyltransferase 1)
- GTF2H2B (general transcription factor IIH subunit 2B (pseudogene))
- GYS1 (glycogen synthase 1)
- HACL2 (2-hydroxyacyl-CoA lyase 2)
- HLA-DRA (major histocompatibility complex, class II, DR alpha)
- HMGA2 (high mobility group AT-hook 2)
- ISG20 (interferon stimulated exonuclease gene 20)
- ITPR1 (inositol 1,4,5-trisphosphate receptor type 1)
- JMJD7 (jumonji domain containing 7)
- KPNB1 (karyopherin subunit beta 1)
- LAMP2 (lysosome associated membrane protein 2)
- LHCGR (luteinizing hormone/choriogonadotropin receptor)
- LIMK2 (LIM domain kinase 2)
- LRP3 (LDL receptor related protein 3)
- LRPAP1 (LDL receptor related protein associated protein 1)
- MSX1 (msh homeobox 1)
- NPEPL1 (aminopeptidase like 1)
- NRIP3 (nuclear receptor interacting protein 3)
- NVL (nuclear VCP like)
- PAIP1 (poly(A) binding protein interacting protein 1)
- PGGT1B (protein geranylgeranyltransferase type I subunit beta)
- PKLR (pyruvate kinase L/R)
- PPP1R14B (protein phosphatase 1 regulatory inhibitor subunit 14B)
- PXN (paxillin)
- REEP4 (receptor accessory protein 4)
- RGS2 (regulator of G protein signaling 2)
- RPA1 (replication protein A1)
- RREB1 (ras responsive element binding protein 1)
- SOX11 (SRY-box transcription factor 11)
- ST6GAL1 (ST6 beta-galactoside alpha-2,6-sialyltransferase 1)
- TAFAZZIN (tafazzin, phospholipid-lysophospholipid transacylase)
- TAX1BP3 (Tax1 binding protein 3)
- TMEM230 (transmembrane protein 230)
- TSKU (tsukushi, small leucine rich proteoglycan)
- WNT7A (Wnt family member 7A)
- WSB2 (WD repeat and SOCS box containing 2)
- ZNF407 (zinc finger protein 407)

Down-regulated or lower (25):
- ACAD8 (acyl-CoA dehydrogenase family member 8)
- ACTL7A (actin like 7A)
- ADI1 (acireductone dioxygenase 1)
- ANK2 (ankyrin 2)
- ASAP3 (ArfGAP with SH3 domain, ankyrin repeat and PH domain 3)
- ATP6V1E1 (ATPase H+ transporting V1 subunit E1)
- BCR (BCR activator of RhoGEF and GTPase)
- CDX1 (caudal type homeobox 1)
- DDR1 (discoidin domain receptor tyrosine kinase 1)
- DHRS2 (dehydrogenase/reductase 2)
- DUSP10 (dual specificity phosphatase 10)
- DVL2 (dishevelled segment polarity protein 2)
- FOXG1 (forkhead box G1)
- GOLGB1 (golgin B1)
- GUF1 (GTP binding elongation factor GUF1)
- INHBE (inhibin subunit beta E)
- KAT7 (lysine acetyltransferase 7)
- KAZALD1 (Kazal type serine peptidase inhibitor domain 1)
- KHDRBS3 (KH RNA binding domain containing, signal transduction associated 3)
- NOX1 (NADPH oxidase 1)
- NUP188 (nucleoporin 188)
- PDE4DIP (phosphodiesterase 4D interacting protein)
- PRY (PTPN13 like Y-linked)
- PTPN1 (protein tyrosine phosphatase non-receptor type 1)
- RASSF2 (Ras association domain family member 2)
